# AC-45-YY00_1uM

Organism: Homo sapiens
Source: Harmonizome dataset NIBR DRUG-seq U2OS MoA Box Gene Expression Profiles
Set type: drug perturbation
Association: gene-drug perturbation associations by differential expression of gene following drug perturbation
Measurement: gene expression by RNA-seq

Dose=1uM, 4-[3-Amino-1-[4-chloro-5-methyl-6-(methylamino)pyridin-3-yl]-5-fluoroindazol-6-yl]naphthalen-1-ol (Novartis, 151345176)

Increased expression (10):
- RPL34 (ribosomal protein L34)
- CDPF1 (cysteine rich DPF motif domain containing 1)
- TIMM8B (translocase of inner mitochondrial membrane 8 homolog B)
- GPX1 (glutathione peroxidase 1)
- RPL37A (ribosomal protein L37a)
- RPL18A (ribosomal protein L18a)
- RPL37 (ribosomal protein L37)
- RPS27L (ribosomal protein S27 like)
- BRINP2 (BMP/retinoic acid inducible neural specific 2)
- RPS15 (ribosomal protein S15)

Decreased expression (4):
- ESCO2 (establishment of sister chromatid cohesion N-acetyltransferase 2)
- CENPF (centromere protein F)
- KCTD9 (potassium channel tetramerization domain containing 9)
- MCM3 (minichromosome maintenance complex component 3)

Link: https://pubchem.ncbi.nlm.nih.gov/compound/151345176
